Organism: Mus musculus (genes given as human orthologs)
Source: ChEA3 benchmark signatures
Content: genes that go down after a single transcription factor is knocked out, knocked down or overexpressed (GEO study)

Genes (241):
ABLIM1, ABRACL, ACTA2, ACTG1, ACTN1, ADM, AKIRIN2, AMOT, ANP32B, ANXA4, APEX1, APOE, ARGLU1, ARPC3, ATF3, ATP1B3, ATP5MK, ATP5PF, ATP6V1G1, B2M, BIRC2, C3, CAVIN3, CCL22, CCL5,
CCN1, CCN2, CCT4, CD24, CDK8, CH25H, CHUK, CLCA1, CNN2, CNN3, COX6C, CPSF3, CPXM1, CST3, CTNNB1, CTPS1, CTSL, CTSS, CXCL10, CXCL9, CYFIP1, DBNL, DDIT4, DDX17, DDX5,
DDX51, DNAJA1, DNAJB1, DNAJB4, DOCK9, DSTN, EFS, EGR1, EGR2, EIF4A2, FABP5, FAM120A, FAM13B, FEZF2, FMO1, FOS, FSCN1, FTH1, GADD45G, GAS1, GAS5, GBP3, GBP7, GJA1, GNAI2,
GNG5, GPX3, H2AZ1, H3-3B, HIF1A, HMGB3, HMGN1, HNRNPA2B1, HP1BP3, HPGD, HSP90AA1, HSP90B1, HSPA1A, HSPA1B, HSPA5, HSPA8, HSPE1, HSPH1, HTRA1, ID1, ID2, IER2, IFI35, IFIT2, IFITM3,
IFRD1, IGKC, IGLC2, ITM2B, IVNS1ABP, JCHAIN, JUN, KLF2, KLF4, LASP1, LIMS1, LSM3, MACF1, MARCKS, MATR3, MDK, MFF, MGP, MNDA, MORF4L1, MSN, MX1, MX2, NAV2, NDUFA5,
NDUFB5, NF2, NFKBIZ, NHP2, NIPSNAP2, NPM1, NUCLEOLIN, OCIAD1, OTUD4, PARP2, PAXBP1, PCBP1, PEPD, PGRMC1, PISD, PPIA, PPP1CC, PRNP, PRPF38B, PSMA3, PSMA6, PSMB10, PSMB8, PSMB9, PSMC2,
PSMC6, PTGER4, PTGES3, PTHLH, PTMA, PTP4A1, R3HDM1, RAB18, RAMAC, RBBP7, RDX, RFLNB, RGS2, RGS3, RNF181, RNPEPL1, ROMO1, RPL10, RPL18, RPL21, RPL41, RPL5, RPL7, RPL7A, RPLP0,
RPLP1, RPS10, RPS11, RPS19, RPS2, RPS24, RPS27A, RPS6, RSAD2, RSRP1, RXRB, SDHB, SELENOF, SKAP2, SKI, SLC20A1, SLC25A4, SLCO5A1, SMAD1, SMC4, SNAI2, SNRNP25, SNRPE, SNX3, SOCS2,
SOCS3, SOD1, SPG21, SRSF11, SRSF3, SRSF9, SS18, SSRP1, STAT1, STX4, STX7, SUMO3, TAP2, THBS1, TIMP3, TMEM119, TMEM123, TMEM234, TMSB4X, TOMM7, TPM3, TPM4, TRGV2, TSC22D1, TSLIG3A,
TUBB3, TXNDC16, TXNIP, U2AF2, UBD, UBE2R2, UPF3B, UQCRB, UQCRQ, USP18, VMP1, WBP1L, ZFP36L1, ZFR, ZRANB2, ZZZ3

Experiment: AIRE KO MOUSE GSE2585 CREEDSID GENE 272 DOWN
